Set: BF-63-DQ96_1uM
Species: Homo sapiens
Database: Harmonizome dataset NIBR DRUG-seq U2OS MoA Box Gene Expression Profiles
Description: Dose=1uM, Thrombopoietin Receptor (TpoR) Agonists;Signal Transduction Modulators targeting MPL (Novartis)
Set type: drug perturbation
Association: gene-drug perturbation associations by differential expression of gene following drug perturbation
Measurement: gene expression by RNA-seq

Increased expression (1):
BUD31
